Gene list: CPC006 JHUEM2 6H-bi 2536-10.0
Species: Homo sapiens
Database: Enrichr library LINCS L1000 Chem Pert
Set type: genes differentially expressed after treatment with a drug or compound
Resource: https://clue.io/

Up-regulated or higher (94):
- ACAT2 (acetyl-CoA acetyltransferase 2)
- ACO2 (aconitase 2)
- ACOX1 (acyl-CoA oxidase 1)
- ADH5 (alcohol dehydrogenase 5 (class III), chi polypeptide)
- AHCYL2 (adenosylhomocysteinase like 2)
- AKAP13 (A-kinase anchoring protein 13)
- ALOX5AP (arachidonate 5-lipoxygenase activating protein)
- ANP32A (acidic nuclear phosphoprotein 32 family member A)
- ANXA11 (annexin A11)
- AOX1 (aldehyde oxidase 1)
- APBA1 (amyloid beta precursor protein binding family A member 1)
- APOE (apolipoprotein E)
- ARFGAP1 (ARF GTPase activating protein 1)
- ARIH1 (ariadne RBR E3 ubiquitin protein ligase 1)
- ARMH3 (armadillo like helical domain containing 3)
- ASRGL1 (asparaginase and isoaspartyl peptidase 1)
- ATAD2 (ATPase family AAA domain containing 2)
- ATXN2L (ataxin 2 like)
- B3GALT4 (beta-1,3-galactosyltransferase 4)
- BAIAP3 (BAI1 associated protein 3)
- BEST2 (bestrophin 2)
- BHMT2 (betaine--homocysteine S-methyltransferase 2)
- BMP10 (bone morphogenetic protein 10)
- C1orf35 (chromosome 1 open reading frame 35)
- C1QA (complement C1q A chain)
- C1QB (complement C1q B chain)
- C2CD5 (C2 calcium dependent domain containing 5)
- C6orf62 (chromosome 6 open reading frame 62)
- CAPNS1 (calpain small subunit 1)
- CCKBR (cholecystokinin B receptor)
- CCND2 (cyclin D2)
- CD4 (CD4 molecule)
- CDK18 (cyclin dependent kinase 18)
- CENPN (centromere protein N)
- CEP68 (centrosomal protein 68)
- CHD5 (chromodomain helicase DNA binding protein 5)
- CLDN15 (claudin 15)
- CLU (clusterin)
- CMPK1 (cytidine/uridine monophosphate kinase 1)
- COL1A1 (collagen type I alpha 1 chain)
- COPZ2 (coat protein complex I subunit zeta 2)
- CPN2 (carboxypeptidase N subunit 2)
- CPNE3 (copine 3)
- CUL4A (cullin 4A)
- CUL4B (cullin 4B)
- CYP51A1 (cytochrome P450 family 51 subfamily A member 1)
- DNAJA3 (DnaJ heat shock protein family (Hsp40) member A3)
- DTNA (dystrobrevin alpha)
- DYRK2 (dual specificity tyrosine phosphorylation regulated kinase 2)
- EI24 (EI24 autophagy associated transmembrane protein)
- ENSA (endosulfine alpha)
- EPOR (erythropoietin receptor)
- FERMT2 (FERM domain containing kindlin 2)
- GHR (growth hormone receptor)
- GPR37 (G protein-coupled receptor 37)
- GZMH (granzyme H)
- HADHA (hydroxyacyl-CoA dehydrogenase trifunctional multienzyme complex subunit alpha)
- HAVCR1 (hepatitis A virus cellular receptor 1)
- HEMK1 (HemK methyltransferase 1, mitochondrial release factors N(5)-glutamine)
- HTR5A (5-hydroxytryptamine receptor 5A)
- IL1R1 (interleukin 1 receptor type 1)
- LMX1B (LIM homeobox transcription factor 1 beta)
- MIA2 (MIA SH3 domain ER export factor 2)
- NARS1 (asparaginyl-tRNA synthetase 1)
- NOL3 (nucleolar protein 3)
- NOTCH1 (notch receptor 1)
- NPY (neuropeptide Y)
- ODR4 (odr-4 GPCR localization factor homolog)
- OGFRL1 (opioid growth factor receptor like 1)
- OR1D2 (olfactory receptor family 1 subfamily D member 2)
- OTUB1 (OTU deubiquitinase, ubiquitin aldehyde binding 1)
- P4HA2 (prolyl 4-hydroxylase subunit alpha 2)
- PAGR1 (PAXIP1 associated glutamate rich protein 1)
- PLK1 (polo like kinase 1)
- PLXND1 (plexin D1)
- POLR1HASP (POLR1H antisense, pseudogene)
- PTPN21 (protein tyrosine phosphatase non-receptor type 21)
- RETREG2 (reticulophagy regulator family member 2)
- SLC14A2 (solute carrier family 14 member 2)
- TRIM13 (tripartite motif containing 13)
- WASHC3 (WASH complex subunit 3)
- XK (X-linked Kx blood group antigen, Kell and VPS13A binding protein)
- ZNF839 (zinc finger protein 839)
- ZNF84 (zinc finger protein 84)
- ZNF93 (zinc finger protein 93)
- ZNHIT1 (zinc finger HIT-type containing 1)
- ZNRF4 (zinc and ring finger 4)
- ZP2 (zona pellucida glycoprotein 2)
- ZPBP (zona pellucida binding protein)
- ZRSR2 (zinc finger CCCH-type, RNA binding motif and serine/arginine rich 2)
- ZSCAN12 (zinc finger and SCAN domain containing 12)
- ZSCAN16 (zinc finger and SCAN domain containing 16)
- ZYX (zyxin)
- ZZEF1 (zinc finger ZZ-type and EF-hand domain containing 1)

Down-regulated or lower (36):
PRR15L, ZNF83, KARS1, NPR2, CTNND1, CREB1, PKLR, ZNF821, ARHGAP32, FGL1, CENPM, DMAC2L, ZWILCH, CDK5RAP3, ECPAS, CNDP2, CASP3, TG, TFDP1, ACSF2, ZNF318, INO80B, ATP6V1C1, DNAH17, ARHGAP15,
EIF5A, IL13RA1, BAHCC1, ZWINT, CASP1, MYL9, AP1M2, DNAJC9, VPS72, KIAA0319L, ATP2A3
